# TUBA1B

Organism: Homo sapiens
Source: Enrichr library LINCS L1000 CRISPR KO Consensus Sigs
Set type: genes differentially expressed after knockdown, knockout, mutation or overexpression of the named gene
Resource: https://maayanlab.cloud/sigcom-lincs/#/Download

Up-regulated or higher (243):
CYP1B1, AZIN1, F3, KLF2, STK25, GADD45A, TAP1, USP6NL, GSN, P2RX5, FTH1, RUBCNL, ABHD2, IRF7, LRPAP1, APOB, BASP1, CLU, APOD, KCTD14, PRR7, APOA2, C4BPA, CDKN1A, SEL1L3,
WSB1, DNAJB2, RETREG2, VTN, INPP1, KIF1A, FGG, VEGFA, MAMLD1, TF, SERPINC1, FUCA1, PPIF, FADS3, APLP2, TGFA, AZGP1, QPCT, TSPYL5, LGALS3BP, GDF15, CAPN1, IFI27, ACSL5, CTSB,
ST3GAL5, EPCAM, RCN1, GSTP1, ZNF281, HSPA1A, SLC7A5, DBI, ACADVL, WASL, CYP2E1, ACSL1, HTATIP2, CTSL, ISG15, HOMER1, OXTR, PTN, SORBS2, ANPEP, SLC6A1, SLC2A3, CST3, EIF5A, CACNA2D2,
TIMP1, FGA, KRT19, ZMAT3, CCL4, NT5E, MFAP3L, EFHD2, VPREB3, ACSL3, RELN, SAT1, BEX1, ETS2, SQSTM1, PPP1R7, ZMYM2, NDRG2, APOH, ATP1A2, CHN2, CFB, CYP27A1, USP47, PAX5,
GLUL, PCP4, SPATS2L, IFI30, PLXNB2, ORM1, EREG, TUBA4A, TSPO, RRAGC, CALCA, TMEM176B, AKR1C2, ARAP2, SYBU, PROM1, SLC7A1, SPATA2L, CYBA, SYNE1, ELOVL2, ALCAM, BSCL2, TUBB2B, LYN,
MDM2, PPM1H, IRS1, MGLL, MT1X, TESC, ZNF91, TFF3, KEAP1, CRK, LOXL1, HSPH1, CXCL8, ALB, ENO3, G0S2, RB1, GNA11, SH3BP4, APOA1, LRRFIP1, EPHX1, NBPF10, SEC62, PTPRN2,
CLCN7, AKR1C1, AMBP, IL17RB, BTG1, IER5, TFEB, MMP9, KRT18, ABAT, ANKRD11, RPS4Y1, FKBP2, AHR, TNFRSF10B, DRAP1, STEAP3, CD81, ENPP1, TMEM176A, MBP, DUSP4, STUB1, HMOX1, INSR,
TTC39A, NPTN, PICALM, BRD2, ITIH3, GRN, KLF6, CES1, FGL1, SERPINA1, STC2, COL16A1, PPIE, AREG, CHP1, PLEKHB1, LBP, CCND3, PCDH9, LGALS3, NFKBIE, MET, BRD4, SCG5, ATP8B1,
TPD52L1, SNAP25, RRAGD, AHSG, MAP1LC3B, KRT23, IFI6, NEFH, MT1E, PDPK1, TGIF1, RRN3, ARPC1B, PLK2, TRIM22, AKIRIN1, RAP1GAP, TPBG, RTN2, S100A11, JMJD6, GC, EML3, TAC1, GPR137B,
ATP8A1, RNF13, TCTA, LGMN, AGT, SERPINE1, PHLDA1, JMJD1C, ISG20, COBL, SLC67A1, CAPN6, ZBTB18, ZBTB16, DDAH1, S100P, ASCL1, EIF1AY

Down-regulated or lower (242):
ACAT2, ACTG2, ACVR1B, ADA, ADGRG6, ADI1, AHNAK2, AKR1B10, ALOX5AP, AMDHD2, ANGPTL2, APEX1, APPL2, AQP1, AQP3, ARNT2, ASF1B, ATG5, ATP11B, ATP2B4, ATP5F1C, AURKB, BBOX1, BEX3, BICD1,
BIRC5, CA12, CA2, CALD1, CALML3, CALML5, CAMK2N1, CASP10, CCR2, CD40, CD93, CDC25C, CDC42, CDC42BPB, CDCA3, CDCA4, CDH13, CDH6, CENPE, CENPF, CEP135, CEP70, CETN2, CHEK1, CHPT1,
CKB, CLC, CLCA2, CLCA4, CLEC2B, CNIH4, COLEC12, COMMD10, COMMD3, COPS4, COQ3, COXFA4L2, CRYBG1, CST6, CSTA, CTSK, CYB5A, DEFB1, DEGS1, DEPP1, DLD, DMBT1, DPYD, DSC3, DSG1,
DUOX2, DYNLT1, ECI2, EFEMP1, EFNA5, EGLN3, EMX2, ENO2, ENSA, EVI2A, FABP4, FBXO28, FCGBP, FGFBP1, FRZB, GAL, GCG, GEMIN2, GIMAP4, GINS1, GJA1, GLO1, GLRX5, GOLPH3L, GPRC5A,
GRB7, GSTA4, HLA-DQB2, HLTF, HOPX, HOXB6, HOXB7, HPF1, HSD11B2, HTRA1, ID1, ID3, ID4, IFT52, ILF2, IMPA2, IVL, JCHAIN, KCTD12, KIF20A, KIF23, KRT1, KRT13, KRT16, LAMA4,
LAMC1, LAPTM4B, LPAR6, LSM3, LY6D, MAL, MAN1C1, MAT2B, MEIS1, MEIS2, MEX3D, MMRN1, MNS1, MRPL39, NDN, NDNF, NEIL3, NQO2, NRP1, NSDHL, NSL1, NUP37, NUSAP1, NVL, ODAM,
OIP5, ORC1, P3H2, PAICS, PAPSS2, PBX1, PCNA, PDGFRA, PDZK1IP1, PEX2, PEX3, PI3, PITX1, PLA2G2A, PLA2G4A, PLAC8, PLK1, PLN, POGLUT2, POLR3B, PPA2, PPP1R3C, PPP2R3A, PRIM1, PRKCA,
PRKD1, PSMD10, PTPRZ1, PTX3, RAB4A, RANBP9, RBL1, RHCG, RHOA, RNASEH2A, RPL10, RPP40, RPS5, S100A2, S100A7, SEPHS1, SERPINB3, SERPINB4, SET, SETMAR, SLC3A1, SLC6A8, SLPI, SNCAIP, SNRPB,
SNRPB2, SPC25, SPINK5, SPON1, SPRR1A, SPRR1B, SPRR2B, SRGN, SRP72, TDP1, TEAD4, TFAP2C, TFRC, TGM1, TKTL1, TM4SF1, TMEM14B, TMEM168, TMEM39A, TMEM45A, TNFSF10, TPX2, TSPAN12, TXNDC9, TYRP1,
UBE2C, UBE2E1, UGT2B17, UNG, UQCRC2, VAMP7, VAMP8, VBP1, VCAM1, VPS72, WNT5A, WT1, WWTR1, XPO7, ZEB1, ZFP36L2, ZNF185
